Organism: Homo sapiens
Source: Harmonizome dataset LINCS L1000 CMAP Signatures of Differentially Expressed Genes for Small Molecules
Set type: small molecule perturbation
Association: gene-small molecule associations by differential expression of gene following small molecule perturbation
Measurement: gene expression by L1000 assay

Increased expression (130):
- 1060P11.3
- ADAMTS5 (ADAM metallopeptidase with thrombospondin type 1 motif 5)
- ADGRG1 (adhesion G protein-coupled receptor G1)
- ADGRG6 (adhesion G protein-coupled receptor G6)
- ADIRF (adipogenesis regulatory factor)
- AHR (aryl hydrocarbon receptor)
- AKAP12 (A-kinase anchoring protein 12)
- ARG2 (arginase 2)
- ASMTL (acetylserotonin O-methyltransferase like)
- ATF3 (activating transcription factor 3)
- BST2 (bone marrow stromal cell antigen 2)
- CAV2 (caveolin 2)
- CCN1 (cellular communication network factor 1)
- CD36 (CD36 molecule (CD36 blood group))
- CD55 (CD55 molecule (Cromer blood group))
- CD59 (CD59 molecule (CD59 blood group))
- CD9 (CD9 molecule)
- CDKN1A (cyclin dependent kinase inhibitor 1A)
- CDKN1C (cyclin dependent kinase inhibitor 1C)
- CEBPA (CCAAT enhancer binding protein alpha)
- CEMIP2 (cell migration inducing hyaluronidase 2)
- CFD (complement factor D)
- CRISPLD2 (cysteine rich secretory protein LCCL domain containing 2)
- CTSB (cathepsin B)
- CYB5R1 (cytochrome b5 reductase 1)
- CYP1A1 (cytochrome P450 family 1 subfamily A member 1)
- DNAJB2 (DnaJ heat shock protein family (Hsp40) member B2)
- DNAJB4 (DnaJ heat shock protein family (Hsp40) member B4)
- DNAJC6 (DnaJ heat shock protein family (Hsp40) member C6)
- DSTN (destrin, actin depolymerizing factor)
- DUSP10 (dual specificity phosphatase 10)
- DUSP14 (dual specificity phosphatase 14)
- EDNRB (endothelin receptor type B)
- ENAH (ENAH actin regulator)
- FABP4 (fatty acid binding protein 4)
- FADS3 (fatty acid desaturase 3)
- FBXO2 (F-box protein 2)
- FERMT2 (FERM domain containing kindlin 2)
- FILIP1L (filamin A interacting protein 1 like)
- FN1 (fibronectin 1)
- FOLR1 (folate receptor alpha)
- FOSB (FosB proto-oncogene, AP-1 transcription factor subunit)
- FOXO4 (forkhead box O4)
- FSD1 (fibronectin type III and SPRY domain containing 1)
- FZD5 (frizzled class receptor 5)
- GABARAPL1 (GABA type A receptor associated protein like 1)
- GADD45B (growth arrest and DNA damage inducible beta)
- GDPD5 (glycerophosphodiester phosphodiesterase domain containing 5)
- GPR137B (G protein-coupled receptor 137B)
- GSDMB (gasdermin B)
- GSN (gelsolin)
- H1-0 (H1.0 linker histone)
- HBEGF (heparin binding EGF like growth factor)
- HK1 (hexokinase 1)
- HOOK2 (hook microtubule tethering protein 2)
- ID3 (inhibitor of DNA binding 3)
- ID4 (inhibitor of DNA binding 4)
- IER3 (immediate early response 3)
- IFI44L (interferon induced protein 44 like)
- IFI6 (interferon alpha inducible protein 6)
- IFIT1 (interferon induced protein with tetratricopeptide repeats 1)
- INPP1 (inositol polyphosphate-1-phosphatase)
- ISG15 (ISG15 ubiquitin like modifier)
- JPT1 (Jupiter microtubule associated homolog 1)
- KIF5C (kinesin family member 5C)
- KLF6 (KLF transcription factor 6)
- KRT7 (keratin 7)
- KRT8 (keratin 8)
- L1CAM (L1 cell adhesion molecule)
- LAPTM4B (lysosomal protein transmembrane 4 beta)
- LIMCH1 (LIM and calponin homology domains 1)
- LPIN1 (lipin 1)
- LSR (lipolysis stimulated lipoprotein receptor)
- MAFF (MAF bZIP transcription factor F)
- MCAM (melanoma cell adhesion molecule)
- MFAP3L (microfibril associated protein 3 like)
- MIR22HG (MIR22 host gene)
- MLF1 (myeloid leukemia factor 1)
- MMD (monocyte to macrophage differentiation associated)
- MT1X (metallothionein 1X)
- MT2A (metallothionein 2A)
- MX1 (MX dynamin like GTPase 1)
- NDRG1 (N-myc downstream regulated 1)
- NEAT1 (nuclear paraspeckle assembly transcript 1)
- NEFH (neurofilament heavy chain)
- NFIL3 (nuclear factor, interleukin 3 regulated)
- NLGN4X (neuroligin 4 X-linked)
- NR4A1 (nuclear receptor subfamily 4 group A member 1)
- NR4A2 (nuclear receptor subfamily 4 group A member 2)
- OAT (ornithine aminotransferase)
- ORMDL2 (ORMDL sphingolipid biosynthesis regulator 2)
- PALLD (palladin, cytoskeletal associated protein)
- PAM (peptidylglycine alpha-amidating monooxygenase)
- PDLIM1 (PDZ and LIM domain 1)
- PLA2G15 (phospholipase A2 group XV)
- PLPP1 (phospholipid phosphatase 1)
- PTGS2 (prostaglandin-endoperoxide synthase 2)
- PTN (pleiotrophin)
- RAB11FIP1 (RAB11 family interacting protein 1)
- RAB29 (RAB29, member RAS oncogene family)
- RCAN1 (regulator of calcineurin 1)
- RHOB (ras homolog family member B)
- RIMS3 (regulating synaptic membrane exocytosis 3)
- RND3 (Rho family GTPase 3)
- SAMD4A (sterile alpha motif domain containing 4A)
- SARAF (store-operated calcium entry associated regulatory factor)
- SAT1 (spermidine/spermine N1-acetyltransferase 1)
- SCPEP1 (serine carboxypeptidase 1)
- SDC4 (syndecan 4)
- SERPINE1 (serpin family E member 1)
- SERPINE2 (serpin family E member 2)
- SLC1A1 (solute carrier family 1 member 1)
- SLC2A3 (solute carrier family 2 member 3)
- SPINT2 (serine peptidase inhibitor, Kunitz type 2)
- SPTLC2 (serine palmitoyltransferase long chain base subunit 2)
- STOM (stomatin)
- SYNGR3 (synaptogyrin 3)
- TCEAL2 (transcription elongation factor A like 2)
- TES (testin LIM domain protein)
- TFRC (transferrin receptor)
- TGFA (transforming growth factor alpha)
- TIAM1 (TIAM Rac1 associated GEF 1)
- TIPARP (TCDD inducible poly(ADP-ribose) polymerase)
- TMBIM1 (transmembrane BAX inhibitor motif containing 1)
- TMC6 (transmembrane channel like 6)
- TNC (tenascin C)
- TPST2 (tyrosylprotein sulfotransferase 2)
- TUBB2B (tubulin beta 2B class IIb)
- VCL (vinculin)
- WFDC1 (WAP four-disulfide core domain 1)

Decreased expression (75):
ACAT2, ADI1, AGR2, AKAP8, ALDH3A1, ASPN, ATF5, AURKA, AUTS2, BCL11A, CA12, CCNA2, CDC25A, CDK2AP1, COL6A1, CTBP1, CXCL14, DCK, DNAJC2, EIF1AY, ELOVL2, EMP3, FOSL1, FOXM1, GINS2,
GLI2, GPR88, GSTO1, HDDC2, HDGF, HDGFL3, HLA-DQA1, HMGA2, HMGB2, HOXA5, HP, IGHD, IGHM, JADE2, KAT6B, KDM5D, KEAP1, LANCL2, LRRC41, LTF, MAD2L1, MOXD1, MRPS30, MUC5B, MZT2A,
MZT2B, NIBAN1, NSMAF, OBSL1, PAIP1, PBK, PHF11, PIP, PMF1, PPIF, RAD51AP1, RBM3, SENP6, SHCBP1, SPAG7, SPC25, SUB1, SUV39H1, TCERG1, TCF4, TFF1, TP53, TSKU, VAV3, ZBED1

Gene set: BRD-K16485616_mocetinostat_A549_24_h_3.33_um
